BRD-K66792149_-666_HEPG2_6.0_h_11.1_um
Homo sapiens, Harmonizome dataset LINCS L1000 CMAP Signatures of Differentially Expressed Genes for Small Molecules

Set type: small molecule perturbation
Association: gene-small molecule associations by differential expression of gene following small molecule perturbation
Measurement: gene expression by L1000 assay

Increased expression (107):
- EGR3 (early growth response 3)
- THBS1 (thrombospondin 1)
- CCN1 (cellular communication network factor 1)
- AKR1B10 (aldo-keto reductase family 1 member B10)
- JUN (Jun proto-oncogene, AP-1 transcription factor subunit)
- UAP1 (UDP-N-acetylglucosamine pyrophosphorylase 1)
- KDM6B (lysine demethylase 6B)
- LIF (LIF interleukin 6 family cytokine)
- DDIT4 (DNA damage inducible transcript 4)
- FTH1 (ferritin heavy chain 1)
- PLAT (plasminogen activator, tissue type)
- S100A8 (S100 calcium binding protein A8)
- CYP1B1 (cytochrome P450 family 1 subfamily B member 1)
- 1060P11.3
- DUSP5 (dual specificity phosphatase 5)
- CLDN4 (claudin 4)
- AREG (amphiregulin)
- MYC (MYC proto-oncogene, bHLH transcription factor)
- NFIL3 (nuclear factor, interleukin 3 regulated)
- GADD45A (growth arrest and DNA damage inducible alpha)
- CXCL8 (C-X-C motif chemokine ligand 8)
- MCL1 (MCL1 apoptosis regulator, BCL2 family member)
- TIPARP (TCDD inducible poly(ADP-ribose) polymerase)
- PDLIM5 (PDZ and LIM domain 5)
- NR4A1 (nuclear receptor subfamily 4 group A member 1)
- ATF3 (activating transcription factor 3)
- PHLDA1 (pleckstrin homology like domain family A member 1)
- SFN (stratifin)
- IL6 (interleukin 6)
- MAFF (MAF bZIP transcription factor F)
- KLF9 (KLF transcription factor 9)
- PLAUR (plasminogen activator, urokinase receptor)
- EGR2 (early growth response 2)
- STX3 (syntaxin 3)
- PPP1R15A (protein phosphatase 1 regulatory subunit 15A)
- MAP1B (microtubule associated protein 1B)
- GEM (GTP binding protein overexpressed in skeletal muscle)
- F3 (coagulation factor III, tissue factor)
- KLF10 (KLF transcription factor 10)
- TXNRD1 (thioredoxin reductase 1)
- PHLDA2 (pleckstrin homology like domain family A member 2)
- JAG1 (jagged canonical Notch ligand 1)
- PI3 (peptidase inhibitor 3)
- CHIC2 (cysteine rich hydrophobic domain 2)
- TSC22D1 (TSC22 domain family member 1)
- UGCG (UDP-glucose ceramide glucosyltransferase)
- S100A9 (S100 calcium binding protein A9)
- ADM (adrenomedullin)
- EMP1 (epithelial membrane protein 1)
- RHOB (ras homolog family member B)
- HMOX1 (heme oxygenase 1)
- HES1 (hes family bHLH transcription factor 1)
- KLF2 (KLF transcription factor 2)
- TNFAIP6 (TNF alpha induced protein 6)
- S100A2 (S100 calcium binding protein A2)
- CDKN1A (cyclin dependent kinase inhibitor 1A)
- MMP7 (matrix metallopeptidase 7)
- SMAD3 (SMAD family member 3)
- KLF6 (KLF transcription factor 6)
- HBB (hemoglobin subunit beta)
- BHLHE40 (basic helix-loop-helix family member e40)
- HBEGF (heparin binding EGF like growth factor)
- INHBA (inhibin subunit beta A)
- EPHA2 (EPH receptor A2)
- CLIC4 (CLIC family member 4)
- DNTTIP2 (deoxynucleotidyltransferase terminal interacting protein 2)
- FOSB (FosB proto-oncogene, AP-1 transcription factor subunit)
- BTG1 (BTG anti-proliferation factor 1)
- F2RL1 (F2R like trypsin receptor 1)
- LDLR (low density lipoprotein receptor)
- GADD45B (growth arrest and DNA damage inducible beta)
- VEGFA (vascular endothelial growth factor A)
- TNFRSF21 (TNF receptor superfamily member 21)
- IER5 (immediate early response 5)
- SIK1 (salt inducible kinase 1)
- DUSP1 (dual specificity phosphatase 1)
- TNIP1 (TNFAIP3 interacting protein 1)
- TRIB1 (tribbles pseudokinase 1)
- KRT81 (keratin 81)
- IER3 (immediate early response 3)
- KLF4 (KLF transcription factor 4)
- PDGFA (platelet derived growth factor subunit A)
- ZFP36 (ZFP36 zinc finger CCCH-type)
- SPRY2 (sprouty RTK signaling antagonist 2)
- IFRD1 (interferon related developmental regulator 1)
- TRIB3 (tribbles pseudokinase 3)
- SLCO4A1 (solute carrier organic anion transporter family member 4A1)
- GCLM (glutamate-cysteine ligase modifier subunit)
- FOSL1 (FOS like 1, AP-1 transcription factor subunit)
- TNFAIP3 (TNF alpha induced protein 3)
- EPS8 (EGFR pathway substrate 8, signaling adaptor)
- MAP7 (microtubule associated protein 7)
- NR4A2 (nuclear receptor subfamily 4 group A member 2)
- NRIP1 (nuclear receptor interacting protein 1)
- ETS2 (ETS proto-oncogene 2, transcription factor)
- SOX4 (SRY-box transcription factor 4)
- RGCC (regulator of cell cycle)
- SERPINE1 (serpin family E member 1)
- RND3 (Rho family GTPase 3)
- SERTAD2 (SERTA domain containing 2)
- DUSP2 (dual specificity phosphatase 2)
- ALDH1A3 (aldehyde dehydrogenase 1 family member A3)
- EGR1 (early growth response 1)
- KRT6B (keratin 6B)
- BLNK (B cell linker)
- NR4A3 (nuclear receptor subfamily 4 group A member 3)
- THBD (thrombomodulin)

Decreased expression (21):
- BCHE (butyrylcholinesterase)
- CBS (cystathionine beta-synthase)
- CCNF (cyclin F)
- CD44 (CD44 molecule (IN blood group))
- CEBPA (CCAAT enhancer binding protein alpha)
- CP (ceruloplasmin)
- CPS1 (carbamoyl-phosphate synthase 1)
- DMD (dystrophin)
- EFS (embryonal Fyn-associated substrate)
- FGG (fibrinogen gamma chain)
- HMGN3 (high mobility group nucleosomal binding domain 3)
- IGHD (immunoglobulin heavy constant delta)
- IGKV1-5 (immunoglobulin kappa variable 1-5)
- KIF20A (kinesin family member 20A)
- MAGEA3 (MAGE family member A3)
- MAGEA6 (MAGE family member A6)
- QPRT (quinolinate phosphoribosyltransferase)
- SORL1 (sortilin related receptor 1)
- THAP11 (THAP domain containing 11)
- TSPAN8 (tetraspanin 8)
- TSPYL5 (TSPY like 5)
